Gene list: bipolar disorder DOID-3312 human GSE46449 sample 570
Species: Homo sapiens
Database: Enrichr library Disease Perturbations from GEO
Study: GSE46449
Set type: genes differentially expressed in disease samples or models against controls
Resource: http://www.ncbi.nlm.nih.gov/geo/

Up-regulated or higher (288):
A2M-AS1, ABHD17C, ACP5, ACSF2, ACSL1, ADAMTS1, ADGRA2, ADGRD1, ADGRE1, ADGRG1, AIM2, AKR1C3, ALPK1, ANG, ANKRD20A9P, ANKRD36, ANKRD36B, ANXA1, ANXA3, ANXA6, APCDD1, APOBEC3A, APOL6, ARL17B, ARRB2,
ASAP1, BBX, BEX1, BPI, BST1, C1QB, CAMP, CARD16, CASP5, CCAR1, CCR2, CD160, CD24, CD274, CEACAM6, CEACAM8, CERS4, CFD, CFHR1, CHIT1, CHST2, CLASRP, CLEC1B, CLEC4D, CLEC4G,
CLEC5A, CLIC3, CLSTN3, CMKLR1, CMPK2, COLQ, CRISP3, CST7, CTSG, CX3CR1, CYP1B1, CYP1B1-AS1, DCLRE1A, DDX17, DEFA3, DEFA4, DEMA1, DGKK, DLST, DNAJC15, DRAXIN, DSC2, DYSF, EEF1AKMT3, EIF4E3,
ELANE, ENPP4, ENPP5, EPS8, EPSTI1, F5, FAM110C, FAM3B, FAR2P2, FASLG, FCGR1BP, FCGR1CP, FCGR3A, FCRL3, FCRL5, FEZ1, FGF13, FGFBP2, FPR2, FYB1, FZD6, GABBR1, GASK1B, GBF1, GBP1,
GBP2, GBP5, GCOM1, GFOD1, GNLY, GOLGA8A, GOLGA8B, GUSBP15, GZMA, GZMB, H1-0, HBG2, HERC5, HLA-DRB4, HP, HPR, HSP90B1, HSPA6, HYCC2, IFI16, IFI44, IFI44L, IFIT1, IFNG, IGFBP3,
IGFBP7, IL18RAP, IL1B, IL2RB, ITGB2, ITGB2-AS1, JAZF1, KANSL1, KAT2B, KIR2DS3, KIR3DS1, KLRC3, KLRD1, KLRF1, KREMEN1, LAMP3, LAP3, LCN2, LINC00537, LINC00623, LINC02899, LINC02915, LINGO2, LOC100131541, LOC100131993,
LOC100132741, LOC100233156, LOC100272216, LOC100287529, LOC100505501, LOC100505656, LOC100505956, LOC100506295, LOC100507025, LOC100507307, LOC100510224, LOC100510495, LOC100510692, LOC285812, LOC389834, LOC727820, LOC729732, LRRC37A2, LRRC4, LTA4H, LTF, LYZ, MCOLN1, MIR181A2HG, MLC1,
MMP8, MOGS, MPO, MX1, MYOF, NAIP, NBPF20, NCAPG2, NCKAP1L, NFKBIZ, NKG7, NPIPB5, NRN1, NT5C3A, NUCB1, OAS3, OLFM4, OLR1, ORM1, ORM2, OVOS2P, P2RX7, PARP9, PDGFD, PFN2,
PGM5, PIWIL4, PLA2G7, PLGLA, PLGLB1, PLGLB2, PLSCR1, PRF1, PRKX, PROK2, PROS1, PRRC2A, PRSS23, PRSS30P, PTGDR, PTGER2, PTX3, PYHIN1, RAB5C, RASSF4, REL, RGS17, RNASE2, RNASE3, RNASE4,
RPH3A, RPL23AP7, RPS16P5, RSAD2, S100P, SAMD9L, SERPINB10, SERPING1, SH2D1B, SIGLEC17P, SIGLEC5, SLC26A8, SLPI, SMC3, SMCHD1, SMG1P5, SPON2, SRPK1, SSB, STAP1, STAT1, STOM, SUCNR1, SV2A, SYNGR3,
SYTL2, TBX21, TCEAL9, TCN1, TEKT4P2, TKTL1, TLR2, TLR5, TLR6, TMEM176B, TMEM181, TMEM192, TMEM200A, TMEM63C, TMTC2, TNFRSF10A-DT, TOP1, TSPAN2, TSPOAP1, TXK, UBE2L6, UTRN, VAT1, VCAN, VIT,
VLDLR, VMP1, VNN1, VSTM1, WLS, XAF1, XCL2, XIST, ZBTB16, ZNF354A, ZNF395, ZNF600, ZNF641

Down-regulated or lower (312):
ABCC4, ACYP2, ADGRE3, ADGRG3, ADTRP, ALOX12, AMDHD1, AMFR, AOC2, AOC3, APOBEC3B, ARHGAP6, ARIH2OS, ARPC4, ASAP2, ASF1B, ASH1L-AS1, ASPSCR1, ATG2A, ATP5F1D, ATP6V0E2, BBLN, BEND2, BIK, BSG,
C15orf40, C19orf33, C4BPA, CA4, CCNJL, CCR3, CD1C, CD1D, CD248, CD27, CD3D, CD3E, CD8B, CDC42SE1, CDCA7L, CDKAL1, CEP43, CES1, CFAP184, CHI3L1, CHI3L2, CHIC2, CHKB-CPT1B, CHRM3-AS2, CHST7,
CISD1, CLC, CLEC10A, CLEC12A, CLECL1, COL18A1, COL9A3, COPG1, CORO1C, CPA3, CPNE2, CRIP1, CRTAM, CRYZ, CSTF2T, CXCL6, CXCR6, CYAT1, CYP27A1, CYP4F2, CYP4F3, DAAM2, DAPK2, DCXR, DDT,
DDX11L2, DEPDC7, DNAJC17, DPEP2, DTX4, ECRG4, EEIG2, ENC1, EPHA1-AS1, ESAM, FAM110A, FAM177A1, FBLN5, FBP1, FCER1A, FCGBP, FCGR2B, FHL2, FLT3, FLT3LG, FOLR3, G0S2, GABPB1, GABPB2, GBE1,
GFI1B, GHRL, GNG2, GNL3L, GPX3, GRAMD1C, GRB14, GSTM1, GSTM2, GSTT1, H1-2, H2AC11, H2BC11, H2BC17, H2BC8, H4C15, HCST, HDC, HEATR5A, HECW2, HEXIM2, HEY1, HLA-DPB1, HLA-DRB3, HNRNPL,
HPGD, IDO1, IER3, IGHA2, IGHG2, IGHG4, IGHV3-48, IGK, IGKC, IGKV1-5, IGKV1D-8, IGKV1OR2-108, IGKV3D-15, IGKV4-1, IGL, IGLL3P, IGLV1-36, IGLV1-40, IGLV1-44, IGLV2-11, IGLV2-23, IL3RA, INAFM1, INKA2-AS1, ISG20,
JCHAIN, JOSD2, KDM3B, KISS1R, KIT, KRT23, LAIR2, LBH, LCLAT1, LEF1-AS1, LGALS12, LGALS2, LOC100128737, LOC100287497, LOC100287628, LOC100287927, LOC100288617, LOC100288618, LOC100289098, LOC100289610, LOC100505729, LOC100506266, LOC100506585, LOC100507525, LOC101928893,
LOC158402, LOC285074, LOC285835, LOC439911, LOC652493, LOC729083, LOXL1-AS1, LRRN3, LSM5, LXN, LYRM4, MAGI2-AS3, MAP3K7CL, MAP7, MARCKSL1, MGLL, MMD, MMP1, MRPS30, MSRB2, MTFMT, MYG1, MYL9, MYOM2, MZB1,
NCF1, NCF1C, NECAB2, NECTIN2, NEDD4, NFE4, NINJ2, NKX3-1, NMRAL1, NOG, NRCAM, OXTR, P2RX1, PCP2, PDCD4-AS1, PDGFC, PEX6, PF4V1, PHOSPHO1, PHYH, PIGW, PKHD1L1, PLAG1, PLCL1, PLD4,
PMAIP1, PMM2, PNOC, PPCDC, PPIB, PPP1R14A, PPP3R1, PRKXP1, PRR12, PSAT1, PSENEN, PSPH, PUS7, RASA4B, RASA4CP, RENBP, RGL4, RHOBTB1, RMDN1, RNF157-AS1, RNF19B, RPGRIP1, RPN1, RUBCNL, RYR1,
SCGB3A1, SCLT1, SDE2, SENP6, SERPINB2, SF3A2, SLC25A20, SMIM5, SNHG17, SNHG20, SNHG9, SNORD89, SNRNP25, SNRNP40, SPAG1, SPP1, SRBD1, STEEP1, STT3A, SUPT3H, TAF1B, TAFA2, TENT5C, THEMIS, THOC6,
TMEM158, TMEM256, TMEM41B, TMEM97, TNFRSF17, TOB1, TOMM22, TOX2, TP53, TP53INP2, TPPP3, TPST1, TRABD2A, TRAPPC14, TRBV24-1, TRBV27, TRBV7-8, TREM1, TSPAN13, TST, TUBB6, TXNDC5, UBASH3A, ULBP1, XAB2,
XK, ZDBF2, ZEB1-AS1, ZNF177, ZNF185, ZNF286B, ZNF559, ZNF585B, ZNF818P, ZNF823, ZNF880, ZWINT
